Organism: Homo sapiens
Source: Harmonizome dataset Carcinogenome Chemical Perturbation Carcinogenicity Signatures
Set type: small molecule perturbation
Association: gene-small molecule perturbation associations by differential expression of gene following small molecule perturbation
Measurement: gene expression by L1000 assay

Increased expression (870):
IL1B, CXCL2, FHL2, FAT1, MYL9, VAT1, TP53BP2, ST6GALNAC2, PTGS2, EPN2, ZC3H12A, PPP1R13B, ADRB2, EDN1, UBE2L6, LRP10, TPM1, DKK3, CSF3, GEMIN8, ELMO3, CHST15, SQOR, TMEM50A, EIF3L,
UBQLN2, IRF6, RIN2, SEMA5A, IL1A, LOC122526780, TIMP2, C3AR1, GRN, PPP1R14D, RELB, SULF1, RHBDF1, PTHLH, IRF9, IL4R, SCCPDH, HLA-DRA, JAG2, NOTCH1, SLCO3A1, CCL4, OBP2B, HOXB13, EIF2D,
IL23A, PROS1, JAG1, ZNF589, CALCOCO1, SMIM40, RNF170, NOP53, KANK3, ADIRF, LIMS2, RNF19B, MCC, HGSNAT, TLR4, PRELP, DOK7, KDM6B, GRIN2A, APOBR, NIPAL2, COMP, LAMC2, SARM1, OR10H1,
IDUA, SOX4, BNC1, GAS6, RAMP2, AOAH, CELSR2, CEMP1, MUC13, KIAA0930, SNX11, ST7L, VNN2, GRB7, NXN, MKNK1, EIF3CL, SPSB1, SLC12A2, TRIM8, TPST2, TNS4, STX11, ZNF155, PROP1,
DUSP7, TNF, DNASE1L1, MAPK7, PHKG2, THBS3, ULK2, SLC2A9, CCL3L3, ASIC1, GBX2, ELL3, RBM15B, PPOX, CUTA, BRINP1, IRS2, CXCL3, GRIK4, TAB1, CSF2, KBTBD2, DENND2A, SDC4, TMEM40,
RING1, IFT140, MFGE8, ARHGEF5, STUM, CADM1, NSG2, SLC38A2, KIAA0040, FCGR3B, GRIA1, ETS2, TRIM13, CYB5R3, PTK2B, CAVIN1, CCRL2, KRT6B, SIRPA, ZFYVE26, OPLAH, SQSTM1, AKT3, TRIB1, MAFF,
PSEN2, TAF5L, LDOC1, SLC2A6, BCORL1, HEG1, TACR2, RAP1GAP2, TTLL12, HLA-DRB1, ROBO3, ZNF688, POMGNT1, RUSC2, KRT3, EHD2, LRRTM2, LAMB3, POLD4, NMNAT2, SLC1A7, PLCB1, RAPGEF4, IL3, CX3CL1,
CARD10, CEBPD, PRDM14, RNF44, XDH, STAB2, SYT17, MYO1D, ASCL3, DUSP4, EFNB3, STARD5, COL17A1, EPAS1, DELE1, PKIG, TIAM1, TREM1, SPSB3, GAA, KIR2DL5A, ANKRD44, GRIA4, MAF, EVC,
CAB39L, OMG, MSI1, PCDH12, CSNK1E, ST6GALNAC5, ABCG1, OBP2A, RGS11, OXT, PRAMEF10, TMEM184B, COL8A2, AMOTL2, MTNR1A, COG7, GPR17, IGHMBP2, MYH9, WSCD1, RFNG, KCNJ5, MYCT1, TSPAN4, FILIP1L,
CDK5RAP3, ZNF281, EYA1, SHC2, KEL, NUAK1, GDI1, EFR3B, IRF2BP1, FOXO4, MAFG, PRR14, KLHL9, SBDS, ANGPTL2, SALL2, EXD3, TLR8, PLEKHO2, TICAM1, LRIT1, TEK, ZFR2, TESK1, KCNB1,
WDTC1, P2RY13, RAI14, HIF1A, SWAP70, CNTN1, MAT2A, SORCS3, KHDRBS2, ITGB4, CDX2, WASHC5, KCNMA1, MEGF6, RHOBTB2, COQ7, MMP24OS, CREBL2, MRLN, CHIC2, GFOD1, ABL2, SSTR5, PGAP4, IFFO1,
RNLS, GJD2, BFSP1, LHX3, SPATA2L, CCNH, ZKSCAN3, ARHGEF2, ANKH, MAP3K7CL, SHISAL1, ZNF696, LUZP2, SLC26A1, IFNB1, JCAD, RALGDS, SCN4A, NOX1, UNC5B, SH2D3C, ICAM4, NLRP3, PACC1, TNFAIP1,
KLKB1, LMAN1L, KRT86, LILRB5, ARR3, CRELD2, WRNIP1, EFNB1, ICAM1, SYN3, B3GAT1, STON1, SGF29, NEUROG1, PDGFA, ACBD3, UBTD1, DOCK1, ITGA2, LGALS4, GK2, BAG6, FYN, TMC7, CPE,
CAMSAP2, CYBB, ART4, MPPED1, MC5R, PTPRE, MMRN2, MILR1, ARHGEF28, RIPK1, GNAT2, LMOD1, PACS2, CBARP, RAI2, EXO5, PNKP, SLC2A11, HSD17B1, PXDC1, HUNK, CCKAR, NECAB2, IFT38, MICAL3,
NR5A1, CACNG4, ZNF354A, TRIM36, HSPA1B, IRX4, HTR3B, PIK3CA, CASKIN2, ZFP69B, DMTF1, OTC, EPS8L3, OLFML2A, CD40, KLK2, CACNA1C, LY6G6F-LY6G6D, TGM4, TBX1, ARSA, ZBTB7A, SMAD6, RASA2, DNAJC28,
ADAMTS1, REEP2, DNAJA4, ITFG1, CSRP1, HSPA1A, VNN1, CNTN2, GHRH, GRAMD4, LPAR3, GATA2, NKX3-1, IL1RAPL2, MOCS1, TACR3, ANTKMT, ATXN10, SEMA3E, VASP, CDC42EP1, MEAK7, TEX13A, COL9A1, RPS6KA2,
DNAJC17, SMAD3, SLC30A4, PLA2G2F, CORT, CCDC30, INHBA, DNAJC6, GPR37L1, HSF2BP, PDXDC1, ACTR8, CYP2C19, TAAR5, KCNJ2, PGAP3, SEC14L5, RBM41, LRRC32, NT5E, SLC12A4, CACNA1D, ADRB1, IL33, RIMS3,
ETV3, B3GNT3, NSD3, ICAM5, NEUROD2, GABARAPL2, P2RX3, KCNIP1, CALCRL, KCNIP2, LUZP1, MID2, TRIOBP, PLEKHG3, WNT6, LILRB4, SBF1, SPMAP2, STK38, KLF1, TFAP2A, CPLX3, MISP, SEMA3F, COQ8B,
AMHR2, PDGFD, HEXB, TES, LOC124904942, GADD45A, GPR75, ANGPT2, CHKB, HES2, PLXNA1, ST8SIA2, CCL14, EMCN, UTP25, RAP1GAP, FGL1, TAF6L, MOGAT3, MYC, PGM5, HSFX2, FSTL4, ARHGEF4, TMEM94,
PSPN, CDH22, RGS16, ASIC4, SYNPO, CALHM2, LRRC61, ACAN, DIPK2B, SLC11A2, OR1F1, PTPRC, CST8, GJD3, CCDC92, INSRR, SHC3, ITGB2, ALX3, DNAAF3, BIK, CMA1, TP53AIP1, PTPRU, AVPR2,
TAS2R1, FGF3, ZNRF4, SDC3, CD22, ALDH1B1, TBXAS1, ADH1A, ZNF768, BAMBI, NGRN, PSORS1C1, METTL25B, OMD, MTSS1, CACNA1F, TPSG1, IL12RB1, LY6G6C, PILRA, PPT2, BPY2B, HTR7, ERLIN2, LIMK2,
HBEGF, GLRA2, PCDHGA1, GJA5, NAGLU, RAB8B, TCF20, ADAM9, ZC4H2, TMPRSS6, FUT1, CDON, AMBN, BICDL1, LOC100652777, PCDHA2, CXCR1, TMEM35A, APOL1, DHRS1, IVNS1ABP, THBS1, IQCK, UNC13A, DCAF4,
TCP10L, KATNIP, TMEM212, MAP3K12, FBXL8, PRDM11, BCAM, FAXDC2, MAN2C1, TNFSF8, GRAPL, TSC2, SLC4A8, CAMK1D, PLA2G7, CRX, SOD3, B3GALT4, ASB1, GPRC5D, NXPH3, PDGFB, ODF1, PHAF1, FFAR3,
TNFSF14, PRR36, ZNF141, KCNK10, DIPK1A, CACNG2, IFNA21, B3GALT2, ZNF660-ZNF197, BSDC1, OR1D2, CCR3, EPHA3, SOX9, H2AP, GALR3, FRAT1, ADAMTS12, IL5, PRKACG, UBQLN3, MEF2B, POC1B-GALNT4, BMX, MYH11,
CADM3, PDE7B, ELF4, MSMB, TOX3, SLIT3, HDHD5, CA5B, KLHL12, SHARPIN, CYSLTR2, CXCL11, MEAF6, BDKRB2, ATOH1, APBA2, THRB, ADAMTS2, SMARCC2, AMT, HMGA2, ERMAP, GAREM1, MAPK11, SEPTIN5,
ZNF549, IFT54, MYH4, PYCARD, IFI27, UTP14A, PMP22, KCNQ3, NLGN3, PCDHGC3, HEYL, SAMD4A, EFNB2, PPIL6, SLC6A9, KCNB2, GRM5, TRIM46, AP3B2, SERPINB8, AMIGO2, SLC7A2, PDZD7, GBP2, ZNF33B,
SNX13, SPON2, KIR2DS2, ZFP2, PDE6G, VEGFC, ADGRG1, OR51E2, PRSS50, NDST2, KIR3DL1, IFI6, ALOXE3, SCN2B, RABEP2, ZNF235, DOK2, GPR32, ZNF362, ZNF423, CSF1, VCL, FPR2, GJA8, IRGQ,
FBXL12, FGF20, TREM2, PTAFR, MSLN, PRDM12, GABRA4, FAAP20, FSHR, RLBP1, DCSTAMP, PECR, ABCC1, BTN3A3, PEDS1, SSPN, RNPEPL1, GPR137, TIPARP, GRPR, NID1, SOX18, PLEKHM2, SLITRK2, DRC3,
FLCN, PRDM1, SSTR2, SPIN2A, PCYT1B, ATP6V1G2, ENTREP2, PF4, PDCD1LG2, SGSM2, PTGIS, SIRT5, RCVRN, KLHL35, CD86, PLXNB1, NPDC1, RABEP1, RAB11FIP1, STX2, GRM7, IGSF6, ALDH5A1, FGF17, ZNF500,
CACNA1H, NRDE2, FFAR1, IFNAR1, LRP6, TRIM29, GML, TAL1, CPLANE2, THSD1, BTBD7, GRM8, ZNF749, SCG3, OLFM4, ACSBG2, VPS35L, PLEKHA6, TAS2R9, STX4, NXF3, KIF21B, RNF122, PELI1, PTPRK,
TP53I11, HHLA1, SYNGR4, BRME1, POU4F3, CORO2A, PDE5A, MUC2, HCAR3, VPS41, SNN, LMTK1, SLC38A7, ERN1, HNRNPC, TMEM59, FUT4, OR2C1, CSPP1, EGR3, GJB3, G6PC2, GRM6, IGF1R, TOM1L2,
PRMT8, PSG11, KLF3, DPYSL4, CDC42EP3, CACNG3, SLC6A1, CCNP, FRMD1, ERG, PKP1, AANAT, CCDC40, WDR7, GPR12, SUSD6, PATJ, PGLYRP4, SEPTIN4, EIF2B4, CLDN5, OPN1SW, WNT7A, ACP3, PTPN21,
FGF18, RGS5, DCC, KLRF1, ITGA8, GJB5, C5AR1, MTMR10, ZNF343, DLX2, EFNA5, ACKR5, AOC2, RIMS2, PLD2, RNF123, WHR1, IMPG2, CD83, CACNA1E, NUAK2, CD160, NEUROG3, OMP, LRRC41,
DLX5, EPHB3, RASL11B, SLC4A3, OR1A2, NFATC2IP, CTSA, NFKBIL1, APOL5, ADORA3, CLCN7, ADAMTS6, PDE8B, CD200R1, CASP1, ERC2, FLRT1, NAIP, DEPP1, TESMIN, MYOM1, ACVRL1, KCNJ14, DBH, JPH3,
BRD9, SOX21, GSTT4, EMILIN2, ADGRB1, S1PR5, INHBC, PRRG3, HCFC1R1, GNAZ, CLCF1, PLA2R1, ADARB1, SGCA, CX3CR1, BEAN1, ATPAF2, FCN2, SIGLEC9, NALF1

Decreased expression (462):
CDC20, UBE2C, PLK1, PSRC1, CDK1, CCNA2, KIF20A, CCNB2, KIF14, DCK, TOP2A, AURKB, NUSAP1, KIF4A, BIRC5, MYBL2, DLGAP5, HJURP, UQCR10, CENPA, HMG20B, SUV39H1, PRC1, FOXM1, ASPM,
CEP55, CDCA3, EZH2, TACC3, SPAG5, DEPDC1, SPC25, ASF1B, YKT6, MAD2L1, PCCB, SESN1, KIF11, PIMREG, NCAPH, STMN1, TTK, GRWD1, PCNA, TPX2, OIP5, NEIL3, POLE2, DBF4, CDKN3,
HMMR, NEK2, ITGAE, PBK, SHCBP1, KIF18A, NLRP2B, OXA1L, RACGAP1, CDK4, CCNF, CCNB1, SPDL1, MKI67, COX6B1, CDCA8, KIF15, DDIT4, CDC45, MLLT11, SMC4, RPA3, PARPBP, AURKA, MELK,
PARP2, GTF2A2, UBE2S, CDC6, BORA, PSMD2, POLR2I, KIF23, KIF18B, TK1, POLA2, RBM42, FBXO5, BOLA1, ANP32E, MCM10, SLC25A46, ABHD10, LBR, CBR3, TSC22D3, TROAP, MRPS16, UBR7, NUP43,
CENPN, LSM4, PSMD8, UFM1, CKAP5, NDC80, RNASE7, ETV1, PGAM4, CENPE, GTPBP8, ZNF274, DONSON, TMPO, TP53RK, NCAPG, ANKRD10, FABP5, FANCI, CKS2, PDCD5, ADI1, SDHB, CKAP2, CMC2,
ETFB, TUBA4A, NUP205, OXSM, EXO1, GINS2, DDX39A, COMMD3-BMI1, YEATS4, CENPU, SF3B5, ERCC6L, MRPL34, TRIP13, OXCT1, ATP5MC3, CISD1, GYS1, BCL7B, CDKN1B, TUBG1, PCMT1, GNPDA1, ASF1A, SLC35F2,
PTTG1, NCAPG2, DHX29, ZWINT, RAB33B, SKA1, HMGB2, PRPF4, CAPNS1, GOLT1B, PIK3R3, GALNT12, CHEK2, CLPP, SDHAF1, CKS1B, UQCRFS1, AP2S1, PLIN3, TMEM147, TSPAN6, RPL39L, LDHD, NT5DC2, PRPF39,
SNRPA1, TOP2B, TUBA3C, PREB, MNAT1, YME1L1, NAT10, ANXA2, HAT1, SAE1, CYCS, GEMIN2, MIS18A, MRPL12, LSM2, PPARG, TUBB4B, KHDC4, PAXIP1, ECD, SEC13, POLE3, CENPC, MRPL49, PIH1D1,
WFDC2, RBM14-RBM4, ACTR6, FASTKD3, RNF167, UBP1, TBCB, MLEC, DNAJC9, RAD51AP1, UBL5, RAP1GDS1, USP39, DTYMK, GALE, GTSE1, TMEM38B, POP5, GADD45GIP1, RMI1, TMCO1, GTF2E2, PSMG1, ELP5, BUD23,
SNRPA, COQ3, AP5M1, MKRN2, HLTF, TMX2, CTR9, ARPC1A, RRM2, CENPM, LOC128966597, NCAPD2, MRPL17, PPP1CA, SNRNP25, VRK1, ARFIP2, IGFLR1, CCNC, FBXO3, CCT7, ELAVL1, ZWILCH, KIFC1, CASC3,
NUDT1, ORC6, PSMC4, KRT10, EXOSC8, ECT2, HSPA14, FIRRM, MPHOSPH9, UNC119B, MRPS34, PPID, FEN1, GYG1, MRPL19, SNRPG, GRSF1, DCP2, PRMT5, MYG1, CENPS-CORT, UBA5, ATP5F1D, MED21, NUDT15,
LTF, WDR83OS, KIF2C, NDUFS3, CDC25C, HDAC2, TCERG1, SERP1, KRR1, RFC2, CEP43, TXNDC9, B4GAT1, CDT1, CD44, RUVBL2, HEATR3, DNA2, ITGB3BP, IQGAP2, PTGES3, KANSL2, ACYP1, DAZAP1, HSDL2,
RFC3, GGH, SSNA1, CEBPZ, S100A4, DSN1, IDH3A, JPT1, ARHGAP19, PRR15L, ZNF146, XPO1, ZDHHC6, NUP37, SELL, GET1, ALDH3A1, C1GALT1, TUBA1B, SRP54, UBE4A, H2AX, MCM5, PFN2, MOCS2,
PPP2R3C, LMNB1, ZNF518A, NR2F6, POLR2K, NDC1, PHGDH, CENPI, ANAPC15, RRM1, SMC1A, MBIP, ABCD3, UBE2M, KIN, DCPH1, INTS3, ZNF184, BRMS1L, ATAD2, ASPA, GLB1, CENPX, HSPB1, PCBD1,
DNAJC24, LSM3, CGRRF1, PLK4, NDUFB6, CCNE1, DGUOK, PSIP1, TDP1, ALDH9A1, ING1, MDH1, HLA-DMA, AKAP11, SLC25A2, RAB5IF, RWDD1, SRPRB, MFN1, MRPL42, POLR2E, CUTC, CCDC28A, KPNA2, CEP76,
ANXA7, LMAN2L, FRS2, CHRNA5, TRH, UCHL5, MRPS7, KCNE4, TLK1, NDUFA7, HACD3, GRAMD1B, ECHDC1, CLTC, GINS1, PSMD14, SF3B3, METTL4, LRIG1, TBC1D10C, PSMB6, TFB1M, CSE1L, ATP6V0E2, POLR1A,
HOXB7, NQO2, UPF2, DNMT3B, NHERF1, SLIRP, ADGRE5, ZNF302, GGCT, SEC61A1, AKT1, THAP11, KIF20B, TENT5C, NXT2, PRPF31, TRMT112, GRB14, MAP3K4, PEX3, BRCA1, HOXA5, GCA, ISCU, S100A2,
EED, NAA35, COX17, SHOC2, EMC9, U2SURP, TEX10, EMC8, CCDC59, SPTLC1, VBP1, CD320, BCLAF1, BUB1, CHPT1, CENPF, SMPD4, PPP1R14B, BLMH, DSCC1, ALG9, NELFB, TMEM208, SEC24C, DNM1L,
FKBP3, SLC27A5, RPP30, COQ2, WDR62, BUB1B, SDHAF3, NDUFB3, TCP1, ABCF3, ANAPC1, NUP107

Gene set: CRCGN016_MCF10A.TP53.M_24H:K10
wortmannin 10.0 um perturbation at 24 h in MCF10A.TP53.M (Carcinogenome)
